# Thymopentin_NCI-H1792

Organism: Homo sapiens
Source: Harmonizome dataset Tahoe Therapeutics Tahoe 100M Perturbation Atlas
Set type: drug perturbation
Association: gene-drug perturbation associations by differential expression of gene following drug perturbation
Measurement: gene expression by RNA-seq

Thymopentin perturbation in NCI-H1792 cell line (Tahoe Therapeutics)

Increased expression (100):
- AKAP12 (A-kinase anchoring protein 12)
- SDK1 (sidekick cell adhesion molecule 1)
- PDE4D (phosphodiesterase 4D)
- NAMPT (nicotinamide phosphoribosyltransferase)
- FAM13A (family with sequence similarity 13 member A)
- HSP90B1 (heat shock protein 90 beta family member 1)
- CXCL8 (C-X-C motif chemokine ligand 8)
- GPRC5A (G protein-coupled receptor class C group 5 member A)
- PRELID2 (PRELI domain containing 2)
- MEF2A (myocyte enhancer factor 2A)
- UBR5 (ubiquitin protein ligase E3 component n-recognin 5)
- ITGA2 (integrin subunit alpha 2)
- AGAP1 (ArfGAP with GTPase domain, ankyrin repeat and PH domain 1)
- ITPR1 (inositol 1,4,5-trisphosphate receptor type 1)
- HSPA5 (heat shock protein family A (Hsp70) member 5)
- STC1 (stanniocalcin 1)
- RBMS3 (RNA binding motif single stranded interacting protein 3)
- SMAD3 (SMAD family member 3)
- CDH13 (cadherin 13)
- PLOD2 (procollagen-lysine,2-oxoglutarate 5-dioxygenase 2)
- EFNA5 (ephrin A5)
- TRIO (trio Rho guanine nucleotide exchange factor)
- NGLY1 (N-glycanase 1)
- GRB10 (growth factor receptor bound protein 10)
- CAMK1D (calcium/calmodulin dependent protein kinase ID)
- KDM2A (lysine demethylase 2A)
- UBA6 (ubiquitin like modifier activating enzyme 6)
- ELL2 (elongation factor for RNA polymerase II 2)
- NAV2 (neuron navigator 2)
- MTSS1 (MTSS I-BAR domain containing 1)
- GPC6 (glypican 6)
- HIF1A (hypoxia inducible factor 1 subunit alpha)
- ESYT2 (extended synaptotagmin 2)
- LRRFIP1 (LRR binding FLII interacting protein 1)
- USP34 (ubiquitin specific peptidase 34)
- PARP8 (poly(ADP-ribose) polymerase family member 8)
- ASPH (aspartate beta-hydroxylase)
- SOD2 (superoxide dismutase 2)
- PDK3 (pyruvate dehydrogenase kinase 3)
- DST (dystonin)
- GBE1 (1,4-alpha-glucan branching enzyme 1)
- MAGI2 (membrane associated guanylate kinase, WW and PDZ domain containing 2)
- DLG1 (discs large MAGUK scaffold protein 1)
- ERO1A (endoplasmic reticulum oxidoreductase 1 alpha)
- KCNMA1 (potassium calcium-activated channel subfamily M alpha 1)
- PIAS2 (protein inhibitor of activated STAT 2)
- APBB2 (amyloid beta precursor protein binding family B member 2)
- RUNX1 (RUNX family transcription factor 1)
- ZNF292 (zinc finger protein 292)
- RICTOR (RPTOR independent companion of MTOR complex 2)
- ADD3 (adducin 3)
- SLC5A3 (solute carrier family 5 member 3)
- CANX (calnexin)
- TAS2R14 (taste 2 receptor member 14)
- FN1 (fibronectin 1)
- AKAP13 (A-kinase anchoring protein 13)
- MYH9 (myosin heavy chain 9)
- GOLGA4 (golgin A4)
- CA12 (carbonic anhydrase 12)
- SLC6A6 (solute carrier family 6 member 6)
- BIRC3 (baculoviral IAP repeat containing 3)
- CACNA2D3 (calcium voltage-gated channel auxiliary subunit alpha2delta 3)
- PFKP (phosphofructokinase, platelet)
- GALNT18 (polypeptide N-acetylgalactosaminyltransferase 18)
- SERPINE1 (serpin family E member 1)
- RAI14 (retinoic acid induced 14)
- TFPI2 (tissue factor pathway inhibitor 2)
- KDM3A (lysine demethylase 3A)
- RARB (retinoic acid receptor beta)
- NAP1L1 (nucleosome assembly protein 1 like 1)
- ENO1 (enolase 1)
- ABCA1 (ATP binding cassette subfamily A member 1)
- FMNL2 (formin like 2)
- MACF1 (microtubule actin crosslinking factor 1)
- MYCBP2 (MYC binding protein 2)
- PTK2 (protein tyrosine kinase 2)
- FUT8 (fucosyltransferase 8)
- FAM20C (FAM20C golgi associated secretory pathway kinase)
- RIOK3 (RIO kinase 3)
- LOXL2 (lysyl oxidase like 2)
- KTN1 (kinectin 1)
- ABTB2 (ankyrin repeat and BTB domain containing 2)
- MINDY2 (MINDY lysine 48 deubiquitinase 2)
- RND3 (Rho family GTPase 3)
- HIVEP2 (HIVEP zinc finger 2)
- LIMCH1 (LIM and calponin homology domains 1)
- OXR1 (oxidation resistance 1)
- P4HA1 (prolyl 4-hydroxylase subunit alpha 1)
- KCTD16 (potassium channel tetramerization domain containing 16)
- NBAS (NBAS subunit of NRZ tethering complex)
- CCNY (cyclin Y)
- UBE2E2 (ubiquitin conjugating enzyme E2 E2)
- ANO6 (anoctamin 6)
- PDGFA (platelet derived growth factor subunit A)
- PTPRR (protein tyrosine phosphatase receptor type R)
- ANKRD36 (ankyrin repeat domain 36)
- PHF21A (PHD finger protein 21A)
- ZNF638 (zinc finger protein 638)
- RAD51B (RAD51 paralog B)
- CHD1L (chromodomain helicase DNA binding protein 1 like)

Decreased expression (100):
GAPDH CD44 CD55 MYC TMSB10 P4HB EGR1 GLCCI1 OSMR NTN4 TNNC1 LOX SIPA1L1 DDIT3 MT2A FTL SEMA3A PCBP2 IL1R1 BLZF1 HEG1 NCOA7 ABL2 POTEF KSR1
ANKRD28 SPRED2 PHLDA1 SYAP1 IER3 RPLP2 CSGALNACT1 RPS19 AADAC RPL35A RPS29 ARIH1 HNRNPC ERN1 NABP1 GLIPR1 RAP1B RPS6 ZBTB38 RPL36 RNF24 RPL12 SEC31A STK38L BPTF
UBE2H RPS16 DUSP16 RAB5A CALU ZNF207 MEF2D POLR2A EIF1 MON2 RPLP1 RPL34 SERF2 SLC38A2 RPL31 PTPRK GOLGA3 PITPNC1 NPC1 GPCPD1 MORF4L2 FOSB RPL37A RALA ARF4
RPS3 RALY RPL32 RPL23 ENO2 RAB7A ECE1 TMEM87A PTPN12 GNB1 FSCN1 GDI2 RABGEF1 MAGT1 ATF4 NUP98 EVA1C SAMD4A NDRG1 PFN1 TRIB1 CCNL1 RPS27 HM13 LAMTOR5
